Gene list: TAS2R60
Species: Homo sapiens
Database: Harmonizome dataset LINCS L1000 CMAP CRISPR Knockout Consensus Signatures
Description: taste 2 receptor member 60 (NCBI Entrez Gene Database, 338398)
Link: https://ncbi.nlm.nih.gov/gene/338398
Set type: gene perturbation
Association: gene-gene associations by differential expression of gene A following perturbation of gene B
Measurement: gene expression by L1000 assay

Increased expression (249):
DNMT3A, MAGEA3, CASP10, CSGALNACT1, SLC2A5, PRAME, SLC6A8, TFF1, ARNT2, ADI1, CAV1, PMP22, PI3, DUOX2, MAGEA4, AKR1B10, MALL, ANXA3, POSTN, GALNT12, CD55, P3H2, SPINT2, LMO3, PRKCA,
ACTC1, GJA1, HK2, ENO2, TCEAL2, NEFH, CTNND1, SLC6A14, PGAM1, F2RL1, KRT13, ALDH1A2, TMEM135, SI, OLFM4, ITGA6, EDN3, TNNT1, AKR7A2, GPA33, TM4SF1, MAGEA12, MMP12, CPE, ORC1,
PDE8B, COLEC12, LGALS13, TM4SF20, PXDN, TNNC1, MYBPC1, DLD, LOX, CFD, CLCA4, ASS1, NUSAP1, HEPH, EGFL6, PFKP, RHOF, ACTG2, MEP1A, AURKB, TMEM158, PLA2G4A, CCNB1, FABP6, HSP90AA1,
FZD5, DEFA5, ARG2, CD40, TENT4A, GBP2, FCGBP, AQP3, DES, CEACAM6, VSNL1, DKK2, DNAJA3, CDA, UBE2J1, DLGAP5, TPM4, SPINK4, ATG5, LRRN3, GCNT3, KRT20, MDFIC, OIP5, POU4F1,
TPM2, CREM, LAMA4, FABP1, GBP1, GRK5, CCT5, AKR1C3, GPI, DCHS1, SUB1, MT1G, ARL14, MMP2, STC1, HACD3, BUB1, PRKD3, CLIC3, NME4, LOXL2, ACTA1, ANOS1, TMEFF1, TPD52L1,
MECOM, SERPINB4, PCP4, EEF1A2, AMDHD2, PTH2R, SULT1C2, S100P, SOX11, RYR1, GNAS, TMSB15A, GAP43, SLC39A14, GPRC5A, PAK1, PLA2G2A, SNX7, FXYD3, SLN, HSPA4, KRT81, ROBO1, HYOU1, SYNGR3,
RHOB, PITX2, C1QB, NMU, TFPI, MAGEA1, CD93, ZEB1, KIF23, CHST2, MS4A6A, VSIG4, ISG20, CHGB, ANGPT2, RBMS1, MTUS1, ID3, CLCA1, CEMIP, PCSK1, CEACAM7, RHOA, SERPINB5, PITX1,
TNFAIP2, CCK, PON3, ALDH3B2, GCH1, KIF18A, SRBD1, NRCAM, SERPINB3, BCAT1, ACKR3, VCL, H3-3B, HMMR, IFRD2, MRPS16, IL13RA2, USP7, PPARG, TAF9B, TESK1, PGD, ZBTB35, PCBP2, IL32,
LMOD1, SOCS1, COG5, B4GALT6, CNN3, KIF20A, GIMAP6, CYP11B1, NDNF, CDKN1C, NHERF1, LIMCH1, CYTL1, MT1H, S100A10, MYL2, RIMS3, BCL11B, SCD, TOX, CCN3, UGT2B17, MAL, CX3CL1, SREBF1,
DPYD, MAB21L2, CHMP2B, SST, NDRG1, CLDND1, PIAS1, L1CAM, GPD1L, CHKB, ALDH7A1, LGR5, EXOC5, CA9, TIMP3, RPRD1A, RNF14, CHRNA1, TRH, DHRS2, DENND1B, TRIM16, STON1, TKTL1

Decreased expression (250):
TM9SF3, KRT23, DEGS1, SERPINA1, TUBB2A, AZGP1, PROM1, APOD, NVL, TACSTD2, ATP8B1, IFI27, SCGB2A1, CFB, SYNE1, MMP9, PRG2, ZNF160, ZBTB18, HAUS2, TOX3, FBXW12, RNF167, DEFB1, NOTCH2NLA,
EXPH5, PDCD4, FGL1, GAPDH, ZNF721, TNFAIP3, CLU, GJB1, CYP2B6, NCALD, SFXN3, TPPP3, SYBU, PIP, RCAN1, MBL2, CCL19, IER5, WEE1, LTF, BTG2, ASRGL1, LAMP5, NFKBIE, POLR2D,
ACSL1, SCGB1D2, FOSB, G0S2, STK10, ARG1, HELLS, TRIM8, CTSD, MAPK13, SCGB2A2, ACSL5, NPIPB3, C3, CXCL14, CLDN3, BPHL, CLEC11A, APOA2, SLC44A4, KLF6, PTK2, DIP2A, COBL, BIK,
PRKAR2B, ZNF611, PRR11, SORBS2, THBS1, DSP, ELF5, EGR3, RGS1, HOXC10, ESR1, MFAP3L, KCND3, LCN2, TFR2, AQP9, GPR137B, QPCT, HOXB2, BBX, TUBA1A, EI24, OVGP1, TOB1, NEU1,
MCOLN1, FUS, KANK1, AHR, SIRT3, CAPN1, GPX4, MUC16, ANPEP, CTBP2, PPIF, ITGA2B, LMNA, SERPINF1, TJP2, CXCL2, ZBTB20, VNN1, TAOK1, ECHDC2, S100A11, PPP1R15A, ZFP36L1, ATP13A3, NME5,
RBM15, MAP7, AMBP, VAV3, LONP2, C4BPA, IL6R, AREG, IKZF1, DNAAF1, IFI6, ESRP2, SERPINB2, NOTCH1, RAB40B, AGT, ZSCAN18, KRT14, ALDH8A1, STEAP3, SERPINA3, TRPS1, C6, NUP210, PECR,
CD36, ITIH2, ARHGAP29, ARHGEF2, GPX1, NAV2, KLF10, TSPO, ELOVL1, SQLE, APOE, CLC, SAT1, DUSP2, ENG, DDX11, CYP51A1, CYBA, MAZ, ASCL1, ITIH1, STK38, APCS, RAB17, CMTM6,
SMS, TSPYL1, ARHGAP33, SERPINA6, SERPINA5, EPCAM, TCF7, PLAAT4, ZNF586, APOC2, PERP, CDH6, RETREG3, HMGA1, TICAM1, BAHCC1, SCG5, FOXJ1, PDE4DIP, IRX5, PPBP, SCAMP4, CST7, NEAT1, ZNF587,
NR2F2, FMO2, SGMS1, PLD3, PTK2B, SKAP1, APOC1, HAL, ZNF91, SAA4, TBC1D8, PPP1R1A, FAXDC2, PTCH1, GTF2H3, SLC43A3, CDH1, CXCL12, CD63, SLC25A14, CXCL1, ADCY1, GPNMB, OGA, ALB,
ZNF264, CTDSPL, BTG1, MMP7, GBA1LP, ERMP1, ASGR2, VWA5A, BSPRY, GCLC, SLC75A1, ENC1, SPON2, TBC1D12, PIPOX, CD4, CRMP1, SPN, SPON1, TNFRSF10B, LGALS3, MEIS1, NUMA1, SOX9, SLC6A1
